Set: NR2F6
Species: Homo sapiens
Database: Harmonizome dataset CM4AI KOLF21J CRISPRi Gene Perturbation Atlas
Description: nuclear receptor subfamily 2, group F, member 6.  (NCBI Entrez Gene Database, 2063)
Set type: gene perturbation
Association: gene-gene perturbation associations by differential expression of gene A following perturbation of gene B
Measurement: gene expression by RNA-seq

Increased expression (274):
LBP PLEKHS1 C22orf23 OR2B6 SMIM17 S100G PRDM6 CLPSL1 IFIT2 CXCL1 PTAFR P2RX7 SEMA3G ESR1 FAM78A MUSTN1 BTLA LRRC61 ZNF365 ODAD1 STKLD1 AQP4 SGCZ GBX1 FKBP1C
EPB42 IL22RA1 GJB1 LMO1 NXPH3 APLN UGT1A8 MYL4 NXPE2 NCF1 TBX18 CRB1 RASSF10 CD1D AKR1C2 OR2J2 SYCP3 ADAT3 B3GNT3 MMP21 BMP5 TSHZ1 ETV2 LOC105378220 NMUR1
PNLDC1 ZNF804A IFI6 TNNI1 DLX4 SSMEM1 ASPA SHCBP1L TDRD6 SLC23A3 SLC9C2 CYP4F12 PRODH C9orf152 MOGAT3 CYP4A22 SLC6A4 COXFA4L2 SRPK3 RAB36 XKR3 LY6H KCND3 HTR3E GATA5
LTB PRG3 BEST3 TMEM119 TBC1D3L CEACAM8 LINC02268 LOC124906010 IHO1 CFAP299 MAJIN CATSPERZ BNIP5 PTH1R CLEC10A ADGRG3 FOXN4 SAMD11 SBSN FOXD1 SCRG1 ATP13A5 OR2A7 OR2A5 SPDYE6
HNF4A LOX GJA3 ENPP6 COL20A1 NKX2-6 PRB4 RUNX3 PDE1C RSPH14 ZNF570 HAPLN2 TMEM236 ARHGAP9 TNFRSF18 ITK PTGDR2 TLE6 KLRC4 SPINK9 ZC3H11D KLK2 EPYC BCO1 LYL1
VWA3B FNDC9 SERPINA5 COL11A2 FCN3 VWF AGAP2 FZD1 ZC3H12D VSTM1 CTXN2 FOSB SLCO2B1 P2RY13 SOWAHA CDH10 UGT2B11 TMEM61 CD52 FEN1 HAVCR1 AKNAD1 C11orf16 ANKRD65 CTAGE9
RNF112 EFCAB3 HCRT WNT7B BAHCC1 KCTD21 BTNL2 CXCR6 FAM25C PRSS33 ARSH ITGAM SLC34A3 PPP1R3A ADAM21 TSPAN19 ANGPTL3 CHRDL2 PRCD GFY SERPINB3 PSD2 LAMB4 EBI3 GCNT3
RNASE1 PANO1 RTN4RL1 CD80 PRTN3 GH1 ADGRF5 FADS6 DDX4 PSORS1C2 IDI2 SLC6A20 CHRM4 DEFB134 ITPKA LAMP3 FGF18 DEFB135 LRRC25 ZNF180 SPATA18 ZNF563 CEACAM1 CCDC196 SRCAP
HDAC6 PCNX3 WFDC3 BMPER GTF2H2 TCEAL9 APLF TMEM132B BOLL LTF CLDN1 ZDHHC20 PCGF2 GAL3ST4 ARL15 NCOR1 CD37 ICE2 TTC3 ZBTB3 MEI1 PYDC1 TCF24 STYX PRKRIP1
H4C9 SYNE2 PIM2 TOMM34 CHPT1 TTC27 SH2D3A NTSR1 TOP3A PRCP GOT1 CALCB VPS35L ZNF837 RNFT1 MDH1B BSN NECTIN2 STK16 FERRY3 CDH8 DOCK8 PTPRZ1 PPM1J MTFP1
MRPS5 ZBTB10 XRCC1 NTS TRAF7 LIN28B CLYBL GDF11 LDOC1 PCYOX1 BRCA2 TMEM128 FCGR2A TIMP2 RASD1 TRIM58 COL16A1 ZNF582 RBM44 SHFL MPZL2 ATP8B3 IL11 WDFY3

Decreased expression (129):
- ACSL6 (acyl-CoA synthetase long chain family member 6)
- TEP1 (telomerase associated protein 1)
- TMEM74B (transmembrane protein 74B)
- CMKLR2 (chemerin chemokine-like receptor 2)
- LOC124902694 (uncharacterized LOC124902694)
- C3orf18 (chromosome 3 open reading frame 18)
- APOH (apolipoprotein H)
- ISG20 (interferon stimulated exonuclease gene 20)
- EBF4 (EBF transcription factor 4)
- WFDC8 (WAP four-disulfide core domain 8)
- IGFBP7 (insulin like growth factor binding protein 7)
- LOC107985101 (uncharacterized LOC107985101)
- NPNT (nephronectin)
- NIPSNAP3B (nipsnap homolog 3B)
- SLC10A4 (solute carrier family 10 member 4)
- ZNF319 (zinc finger protein 319)
- MRPL24 (mitochondrial ribosomal protein L24)
- TRAM1L1 (translocation associated membrane protein 1 like 1)
- CD86 (CD86 molecule)
- SPNS2 (SPNS lysolipid transporter 2, sphingosine-1-phosphate)
- CLEC19A (C-type lectin domain containing 19A)
- FZD9 (frizzled class receptor 9)
- NRG2 (neuregulin 2)
- TMEM151A (transmembrane protein 151A)
- PKP1 (plakophilin 1)
- GTSF1 (gametocyte specific factor 1)
- MRPS15 (mitochondrial ribosomal protein S15)
- GABRR1 (gamma-aminobutyric acid type A receptor subunit rho1)
- HTRA3 (HtrA serine peptidase 3)
- C1orf105 (chromosome 1 open reading frame 105)
- PNLIPRP2 (pancreatic lipase related protein 2 (gene/pseudogene))
- NGEF (neuronal guanine nucleotide exchange factor)
- GPR146 (G protein-coupled receptor 146)
- HFE (homeostatic iron regulator)
- TNFRSF11B (TNF receptor superfamily member 11b)
- GIPC3 (GIPC PDZ domain containing family member 3)
- GLRB (glycine receptor beta)
- PAPOLB (poly(A) polymerase beta)
- ITGA11 (integrin subunit alpha 11)
- MUC4 (mucin 4, cell surface associated)
- PPM1N (protein phosphatase, Mg2+/Mn2+ dependent 1N (putative))
- TMEM139 (transmembrane protein 139)
- PXDC1 (PX domain containing 1)
- MRPL57 (mitochondrial ribosomal protein L57)
- FBXL15 (F-box and leucine rich repeat protein 15)
- ARHGAP10 (Rho GTPase activating protein 10)
- CRYZL1 (crystallin zeta like 1)
- GPRC5C (G protein-coupled receptor class C group 5 member C)
- UBXN11 (UBX domain protein 11)
- PSMA5 (proteasome 20S subunit alpha 5)
- CRB2 (crumbs cell polarity complex component 2)
- EIF2S1 (eukaryotic translation initiation factor 2 subunit alpha)
- TTC39A (tetratricopeptide repeat domain 39A)
- B3GNT4 (UDP-GlcNAc:betaGal beta-1,3-N-acetylglucosaminyltransferase 4)
- PLBD1 (phospholipase B domain containing 1)
- PRKACB (protein kinase cAMP-activated catalytic subunit beta)
- GUCA1B (guanylate cyclase activator 1B)
- CYP4X1 (cytochrome P450 family 4 subfamily X member 1)
- PSMD8 (proteasome 26S subunit, non-ATPase 8)
- HPS6 (HPS6 biogenesis of lysosomal organelles complex 2 subunit 3)
- AVPI1 (arginine vasopressin induced 1)
- ING5 (inhibitor of growth family member 5)
- FBXW12 (F-box and WD repeat domain containing 12)
- SPR (sepiapterin reductase)
- PRR15 (proline rich 15)
- DSCC1 (DNA replication and sister chromatid cohesion 1)
- FSTL4 (follistatin like 4)
- SLC16A1 (solute carrier family 16 member 1)
- NUDT16L1 (nudix hydrolase 16 like 1)
- ZDHHC3 (zDHHC palmitoyltransferase 3)
- PIK3C3 (phosphatidylinositol 3-kinase catalytic subunit type 3)
- CEL (carboxyl ester lipase)
- SCN2A (sodium voltage-gated channel alpha subunit 2)
- IER2 (immediate early response 2)
- CENATAC (centrosomal AT-AC splicing factor)
- SLC5A10 (solute carrier family 5 member 10)
- METTL9 (methyltransferase 9, His-X-His N1(pi)-histidine)
- MORC2 (MORC family CW-type zinc finger 2)
- TENM2 (teneurin transmembrane protein 2)
- VPS28 (VPS28 subunit of ESCRT-I)
- NBPF10 (NBPF member 10)
- CYP7B1 (cytochrome P450 family 7 subfamily B member 1)
- SHQ1 (SHQ1, H/ACA ribonucleoprotein assembly factor)
- GNAL (G protein subunit alpha L)
- MSL3 (MSL complex subunit 3)
- AGPS (alkylglycerone phosphate synthase)
- GALNT4 (polypeptide N-acetylgalactosaminyltransferase 4)
- CASP10 (caspase 10)
- CERCAM (cerebral endothelial cell adhesion molecule)
- ZNF470 (zinc finger protein 470)
- H2AC13 (H2A clustered histone 13)
- AADACL3 (arylacetamide deacetylase like 3)
- ZNF792 (zinc finger protein 792)
- ZNF554 (zinc finger protein 554)
- ZFPL1 (zinc finger protein like 1)
- RAB13 (RAB13, member RAS oncogene family)
- ANGPT1 (angiopoietin 1)
- ACTN1 (actinin alpha 1)
- TSR2 (TSR2 ribosome maturation factor)
- ZNF251 (zinc finger protein 251)
- KIAA0753 (KIAA0753)
- RRP15 (ribosomal RNA processing 15 homolog)
- ZKSCAN7 (zinc finger with KRAB and SCAN domains 7)
- CYB561D2 (cytochrome b561 family member D2)
- OMA1 (OMA1 zinc metallopeptidase)
- SPINT1 (serine peptidase inhibitor, Kunitz type 1)
- OAZ1 (ornithine decarboxylase antizyme 1)
- IFI30 (IFI30 lysosomal thiol reductase)
- HNRNPLL (heterogeneous nuclear ribonucleoprotein L like)
- ARL14EP (ARF like GTPase 14 effector protein)
- SLFNL1 (schlafen like 1)
- ZC3H6 (zinc finger CCCH-type containing 6)
- MRGPRF (MAS related GPR family member F)
- SLC6A6 (solute carrier family 6 member 6)
- POLR3E (RNA polymerase III subunit E)
- BEX4 (brain expressed X-linked 4)
- ZNF385B (zinc finger protein 385B)
- TMT1A (thiol methyltransferase 1A)
- NUBP2 (NUBP iron-sulfur cluster assembly factor 2, cytosolic)
- ZNF839 (zinc finger protein 839)
- PSMB8 (proteasome 20S subunit beta 8)
- SPDYE10 (speedy/RINGO cell cycle regulator family member E10)
- UBE3A (ubiquitin protein ligase E3A)
- NSL1 (NSL1 component of MIS12 kinetochore complex)
- CDC26 (cell division cycle 26)
- THYN1 (thymocyte nuclear protein 1)
- GGPS1 (geranylgeranyl diphosphate synthase 1)
- ZNF134 (zinc finger protein 134)
- KLHL12 (kelch like family member 12)
